Organism: Homo sapiens
Source: Harmonizome dataset LINCS L1000 CMAP Signatures of Differentially Expressed Genes for Small Molecules
Set type: small molecule perturbation
Association: gene-small molecule associations by differential expression of gene following small molecule perturbation
Measurement: gene expression by L1000 assay

Increased expression (106):
BIRC2 HOXC6 LARP6 ZNF281 CSGALNACT2 DDIT3 CADM1 PELI1 RGCC LIF KCNK1 MPO TARS1 STC2 SCG5 PTHLH ATF3 GEM MAP7 VNN1 SAV1 CDC20 TNIP1 FSD1 NIBAN1
PTGIS GLA CYP1B1 NUP58 SFRP4 TP53 CDC42 CYP2E1 G0S2 PTGS2 HSPA6 CA2 CXCL8 TGIF1 PSD3 SERINC5 RARRES2 ARMCX3 POLD4 NKX3-1 DYRK3 TNFAIP3 RABGGTB SLC2A6 INHBA
BCL6 BIRC3 KLF9 TMEM47 HSPA2 ATF4 CSRP1 NRBF2 NTRK2 SRSF6 ALCAM 1060P11.3 MYRF IRS2 DDB2 CCL20 PDLIM5 CXCL2 FABP5 RASSF2 IL1R2 TAF1D GREM1 RAN CCND2
ICAM1 EGR2 ZMAT3 NFKBIA GALNT3 RIPK2 ANXA3 GABPB1 MOXD1 MAOA SOD2 PPP3CA ARAP2 ZNF185 IER3 ECM1 FAS THBS2 QKI CXCL3 CLIC4 CHIC2 BICC1 ADO DNAJB1
ZNF165 DPYSL2 CEMIP2 SLC38A2 NAP1L1 BHLHE41

Decreased expression (69):
BIRC5 ABCF3 IGHD CHST1 ZNF512B BPHL NR2F6 S100A8 OBSL1 SLC29A1 REEP1 EDNRA AHNAK2 PALMD KANK1 CP IGLJ3 SEMA4C CXCL13 COL18A1 PLSCR3 GNA11 TCTA BST2 LGALS9
RNF167 XIST HPGD KCNMA1 PRR5 GPRC5B TNNT1 PI3 LAPTM4B SNRNP25 FAM8A1 TMEM45A IGKV4-1 MEF2C IGHM MARCKS LDOC1 TUBB2A PLAAT4 BIN1 IGKV3-20 TNFSF10 IGL HSD17B10 DHRS11
GZMA PTGS1 TIMM22 ST6GAL1 IGKC PLK1 CCNF TGFBR2 TM4SF1 WWTR1 NNAT ZFTA SRC IGKV1-5 DES SFN ZIC1 BMI1 RGS1

Set: BRD-M86331534_BJM-ctd2-9_RKO_6.0_h_10.0_um
